RIOK3 knockdown 96h MCF7
Homo sapiens, Enrichr library L1000 Kinase and GPCR Perturbations

Set type: genes differentially expressed after knockdown, knockout, mutation or overexpression of the named gene
Resource: https://clue.io/

Up-regulated or higher (300):
ACSM5, ADAMTS12, ADARB2, ADCY1, AGAP2, AGRP, AKAP4, ALOX12P2, ALX3, ALX4, AMBRA1, ANKS1B, APC2, ARSD, ASMT, ASMTL-AS1, AVPR1A, AVPR1B, AVPR2, BARX1, BCOR, BTN2A3P, C22orf46P, C5AR2, CABP2,
CACNA1G, CACNA1H, CALCR, CCDC40, CCT8L2, CDADC1, CDKL1, CDX4, CFAP410, CHRNA4, CHRNB3, CIITA, CLCN4, CLCN7, CLCNKB, CMKLR1, CMKLR2, CNGB1, CNNM4, CNTFR, CNTN5, COQ4, COQ8B, CRACDL, CRTC1,
CTIF, CYP2A7P1, CYP2W1, DBT, DGCR6L, DGKQ, DKFZP547G183, DNAAF1, DNAH17, DNAJC16, DNAJC28, DNAJC4, DPYSL4, DRICH1, DTNA, EEA1, EEF2, EIF3L, EMX1, ENTPD7, EPB41L5, EPHA5, ERC2-IT1, F2RL3, FAM90A1,
FARP2, FETUB, FGF21, FGF22, FGF8, FLJ20712, FN3K, FOXO4, FSCN2, FUT7, GBX1, GCKR, GDNF, GJA9, GOLGA6A, GOLGB1, GRK4, GYPE, H4C7, HCN2, HEXA-AS1, HEYL, HGC6.3, HNF1A, HOXA6,
HOXD9, HPS1, HRH2, HTR1A, ID2B, IGH, IGHA1, IL12RB1, IL21R, IL26, INHA, INTS1, INTS3, IZUMO4, JRK, KCNC3, KCNJ14, KCNK10, KCNK15, KCNQ2, KHDC4, KIF17, KIF25, KLHL1, KRT19P2,
LAT2, LCMT2, LCOR, LHX1, LLPH, LOC100130741, LOC100134713, LOC399904, LOC400084, LOC646934, LOC729164, LPAL2, LRIT1, LRRC8E, MAFK, MAG, MAGEA8, MAGEB3, MAP2K7, MAU2, MED14, MEGF6, MGAT3, MIP, MOS,
MRPS18C, MSH3, MSH4, MTHFR, MYO7B, MYT1, NACA2, NDUFAF7, NEURL1, NFKB2, NFKBIL1, NGF, NHERF4, NOP14-AS1, NPC1, NPY6RP, NR2E3, NTN3, OPA3, OR2F1, OR2H2, OR2J2, OR7A17, OTUD7B, P2RX6,
PARP3, PAX2, PCDHA10, PCDHGB6, PDCD6, PDX1, PDZD7, PFDN6, PGK2, PHF2, PHF3, PIWIL2, PKDREJ, PKNOX1, PLEKHA6, PLEKHH3, PLPPR3, PMFBP1, POFUT2, POLH, POU2F2, POU3F4, PPIP5K1, PPP1R37, PPP4R2,
PPY2P, PRDM11, PRDM12, PRDM16, PRDM9, PRKCG, PRKRIP1, PROZ, PRR34, PSG1, PSKH1, PTPRS, PVT1, PYGO1, RAD52, RAI1, RBBP9, RECK, REPS1, RIOK3, RNF32, RNF8, RPL13, RPL17, RPL23,
RPL23AP53, RPL7, RPS27A, RPS28, RSPH6A, RUNX1, S1PR2, SACK1E, SARDH, SAYSD1, SBF1, SERGEF, SIRT5, SLC13A1, SLC18A3, SLC22A8, SLC25A4, SLC35E1, SLC49A3, SLC52A1, SLC5A5, SLC8B1, SLCO1A2, SMAD6, SMIM14,
SMIM2, SOCS1, SON, SOX1, SP2, SPACA1, SPRING1, SPTLC3, SRSF11, SSTR1, SSTR5, SSX5, SSX7, STK25, TAS2R3, TBX1, TCF20, TCL6, TECTA, TEX13A, THRA, TMEM238L, TMEM63A, TMEM94, TNFRSF4,
TRAPPC6A, TRBV10-2, TREH, TRPM2, TTC38, ULK2, VAV3, VIPR2, WFDC8, WHRN, WNT8B, WRNIP1, XYLB, YY1, ZBTB35, ZBTB7A, ZC3H7B, ZCCHC14, ZFTRAF1, ZIC4, ZNF292, ZNF460, ZNF696, ZSCAN12, ZSCAN2

Down-regulated or lower (300):
MRPL9, RACK1, TBL2, RPL41, KLHL12, WNT10B, KREMEN2, TMEM156, SMG7, CYREN, GDAP2, GEMIN2, STX17, CFL1, BRCA1, ABL2, KLHL29, VPS45, TAS2R13, PCNX1, SLC26A6, PARP16, RPL30, RDH8, COMMD3,
FXYD1, NAGPA, RPS18, PMCH, GPR45, EFCC1, CEP97, NUP54, RBM5, COPS7B, PCDH1, CCL16, RABEPK, HJURP, CRYGB, RAP1GDS1, FN3KRP, CINP, TPGS2, SUV39H1, CEP250, MRPL2, MTNR1A, HNRNPDL, BFSP1,
C11orf16, KPNA4, FTSJ1, SPDL1, KATNB1, RBMY2FP, CDK1, NOL6, RPLP0, DNM1, GUCA1B, DESI2, IKZF2, EMC1, NR2C1, VWA1, TTC22, DCTN5, MKRN3, SNAPC5, PALS1, KIAA0509, TLK1, CNDP2, FOXN2,
MYH7B, ATP1A3, PTTG1, NUP85, TAF6, CGGBP1, TMPO, FASTKD2, GNAT2, ERGIC3, KAT8, CCSER2, RAMP2, EGFL7, CEP152, ASH1L, CCDC57, TNK1, DR1, RTCA, NCAM1, SLC67A2, NEK2, ZMYM5, RCAN3,
CLTA, RNGTT, RPS15, RPL32, ARK2N, TNKS, CCNK, EMC7, GABRG3, OR1E1, CACTIN, NCKIPSD, SKA1, SF3A3, ATP6V0A2, EXOSC2, BUB1, PEX1, CDCA8, GEMIN4, OTUD4, MIR600HG, CTDSPL, PGRMC1, GFRA3,
SLCO5A1, VDAC3, SMYD5, PREX2, RFX3, STRADA, ALLC, INSRR, FANCG, CBX5, FOXM1, EXOC6B, ADAM11, C14orf93, NIF3L1, RPS12, ZNF286A, LMTK2, DHX57, ITGAE, NDC1, NDUFS4, SLC6A2, ACKR2, CDC14A,
PPIA, GIT2, TAF4, TSN, TBL1XR1, THOP1, NUP155, METTL5, COPS6, NCBP1, TBC1D8, SLC38A12, PCLAF, DGCR11, PMS2P1, CCKAR, SGCB, DCTN1, LOC100129250, ICMT, DTNB, PCIF1, GRM7, HIRIP3, MPZ,
AARSD1, KRTAP5-9, ERAL1, MKS1, EEF1A1, CDK5RAP2, PLK4, EML4, ELP3, SP1, NETO2, TXNRD2, PPT2, PKMYT1, MAP2K6, NUMB, RPS6KA6, CWF19L1, HINT1, ZNF280A, HADHA, ROCK2, RPLP1, OIP5, TWF1,
HMG20B, RBM4B, BTNL2, PSMA7, ZBTB5, TMF1, PIGO, ADAMTS8, STXBP5L, FAM182B, MBNL1, MYCBP, H2BC11, NDUFB6, SLC18A1, FARS2, TRPM6, HIPK3, ILK, CRHR2, PATZ1, TIAL1, ZNF410, CENPO, MRPL40,
PCSK6, LOC730227, SLC9A3, HMGCR, PARPBP, RAD51B, PRIM1, ERLIN1, P2RY4, UBC, RPSA, BMP3, RPL23A, BFSP2, PRMT8, EYA3, POLA2, PLSCR1, BUD31, CALU, TTI2, KIF15, VPS54, GTSE1, FIS1,
ATXN3, MCM5, RPL27, TMCO1, TAFAZZIN, C2orf72, ZNF385D, TM2D1, AMELY, RTF2, GLE1, TRAIP, DGKD, NSL1, POLRMT, HAUS5, RNASEH1, TRMT61B, ASIC3, VPS16, TGOLN2, KIF24, EIF2S2, ATP6V1D, FES,
IDH3B, MED20, POLD1, MCM10, PSME2, RAD54B, THOC5, RPS24, MAPK1, FEV, RPS3A, CHAF1A, PIK3R4, PRIM2, ANAPC1, TPX2, BAG3, UGGT1, UCK2, QPCTL, COL19A1, CCNA2, RAD51, SNRNP40, RANBP1
